Organism: Homo sapiens
Source: Harmonizome dataset Tahoe Therapeutics Tahoe 100M Perturbation Atlas
Set type: drug perturbation
Association: gene-drug perturbation associations by differential expression of gene following drug perturbation
Measurement: gene expression by RNA-seq

Increased expression (100):
- SVIL (supervillin)
- PLCB1 (phospholipase C beta 1)
- HIVEP2 (HIVEP zinc finger 2)
- ERRFI1 (ERBB receptor feedback inhibitor 1)
- FNDC3B (fibronectin type III domain containing 3B)
- FN1 (fibronectin 1)
- PLOD2 (procollagen-lysine,2-oxoglutarate 5-dioxygenase 2)
- JMJD1C (jumonji domain containing 1C)
- SAMD4A (sterile alpha motif domain containing 4A)
- GBE1 (1,4-alpha-glucan branching enzyme 1)
- CRY1 (cryptochrome circadian regulator 1)
- DDIT4 (DNA damage inducible transcript 4)
- PCBP2 (poly(rC) binding protein 2)
- PAWR (pro-apoptotic WT1 regulator)
- TNS1 (tensin 1)
- SPTBN1 (spectrin beta, non-erythrocytic 1)
- LCOR (ligand dependent nuclear receptor corepressor)
- GCLC (glutamate-cysteine ligase catalytic subunit)
- MAGI2 (membrane associated guanylate kinase, WW and PDZ domain containing 2)
- ELL2 (elongation factor for RNA polymerase II 2)
- MBNL2 (muscleblind like splicing regulator 2)
- GK (glycerol kinase)
- ROBO1 (roundabout guidance receptor 1)
- MBNL1 (muscleblind like splicing regulator 1)
- NUP58 (nucleoporin 58)
- SERPINE1 (serpin family E member 1)
- AGAP1 (ArfGAP with GTPase domain, ankyrin repeat and PH domain 1)
- MYO6 (myosin VI)
- ESYT2 (extended synaptotagmin 2)
- TNFAIP3 (TNF alpha induced protein 3)
- ERO1A (endoplasmic reticulum oxidoreductase 1 alpha)
- ARHGAP26 (Rho GTPase activating protein 26)
- RALGAPA2 (Ral GTPase activating protein catalytic subunit alpha 2)
- BTAF1 (B-TFIID TATA-box binding protein associated factor 1)
- SOS1 (SOS Ras/Rac guanine nucleotide exchange factor 1)
- PABPC1 (poly(A) binding protein cytoplasmic 1)
- HSP90AB1 (heat shock protein 90 alpha family class B member 1)
- SYNE1 (spectrin repeat containing nuclear envelope protein 1)
- RAI14 (retinoic acid induced 14)
- EEF1A1 (eukaryotic translation elongation factor 1 alpha 1)
- SIK3 (SIK family kinase 3)
- TXNRD1 (thioredoxin reductase 1)
- NEDD9 (neural precursor cell expressed, developmentally down-regulated 9)
- VMP1 (vacuole membrane protein 1)
- ERN1 (endoplasmic reticulum to nucleus signaling 1)
- MCL1 (MCL1 apoptosis regulator, BCL2 family member)
- TCIM (transcriptional and immune response regulator)
- FHIP1A (FHF complex subunit HOOK interacting protein 1A)
- MYO1B (myosin IB)
- ARL5B (ARF like GTPase 5B)
- ATRN (attractin)
- RPS18 (ribosomal protein S18)
- ZEB1 (zinc finger E-box binding homeobox 1)
- RPL3 (ribosomal protein L3)
- DTNA (dystrobrevin alpha)
- LRRTM4 (leucine rich repeat transmembrane neuronal 4)
- PRAG1 (PEAK1 related, kinase-activating pseudokinase 1)
- AHR (aryl hydrocarbon receptor)
- SNX9 (sorting nexin 9)
- PCCA (propionyl-CoA carboxylase subunit alpha)
- LRMDA (leucine rich melanocyte differentiation associated)
- FTH1 (ferritin heavy chain 1)
- TGFBR2 (transforming growth factor beta receptor 2)
- CHST15 (carbohydrate sulfotransferase 15)
- ARHGAP21 (Rho GTPase activating protein 21)
- RAD51B (RAD51 paralog B)
- PSME4 (proteasome activator subunit 4)
- RAPGEF2 (Rap guanine nucleotide exchange factor 2)
- MALRD1 (MAM and LDL receptor class A domain containing 1)
- PCGF5 (polycomb group ring finger 5)
- TLE4 (TLE family member 4, transcriptional corepressor)
- TF (transferrin)
- QKI (QKI, KH domain containing RNA binding)
- DNAJC1 (DnaJ heat shock protein family (Hsp40) member C1)
- SKIL (SKI like proto-oncogene)
- INSIG2 (insulin induced gene 2)
- IGF2BP2 (insulin like growth factor 2 mRNA binding protein 2)
- CARD16 (caspase recruitment domain family member 16)
- DENND4A (DENN domain containing 4A)
- EIF4B (eukaryotic translation initiation factor 4B)
- FBXO42 (F-box protein 42)
- FOSB (FosB proto-oncogene, AP-1 transcription factor subunit)
- ATF3 (activating transcription factor 3)
- POLR2A (RNA polymerase II subunit A)
- NR3C1 (nuclear receptor subfamily 3 group C member 1)
- WWC2 (WW and C2 domain containing 2)
- RUNX1 (RUNX family transcription factor 1)
- FOS (Fos proto-oncogene, AP-1 transcription factor subunit)
- KMT2C (lysine methyltransferase 2C)
- AAK1 (AP2 associated kinase 1)
- PTK2 (protein tyrosine kinase 2)
- TPD52 (tumor protein D52)
- NFAT5 (nuclear factor of activated T cells 5)
- DOCK5 (dedicator of cytokinesis 5)
- FAM13A (family with sequence similarity 13 member A)
- CCNL1 (cyclin L1)
- FNIP1 (folliculin interacting protein 1)
- USP37 (ubiquitin specific peptidase 37)
- TMX4 (thioredoxin related transmembrane protein 4)
- BBX (BBX high mobility group box domain containing)

Decreased expression (100):
IGF2, AKAP12, MT2A, TPT1, TMSB10, TIMP1, APOA2, TM4SF1, ENO1, GPC3, RPL35A, RPL11, RPS24, FTL, SERPINA3, RPL37A, GAPDH, ACSL4, RPS12, RPL23, IFI6, CP, RPS8, RPS6, HSP90B1,
RPS3, HSPA5, PTPRF, APOE, SLC38A2, RPS19, SERPINA1, PTMA, ZMYND8, B2M, RPLP2, RPL34, GNAS, APOB, ITGB1, RPS27A, RRBP1, ACTN4, RPL31, RPS21, HMGA1, WSB1, AMBP, NAP1L1, RPLP1,
DCBLD2, RPL26, HNRNPA2B1, ISG15, RPL9, FRMD5, MARCKS, H1-0, KPNB1, IER3, DST, DLC1, NPR2, RPL37, ARHGAP5, RPLP0, SOX4, ACTG1, EXT1, SLC16A3, RPL12, APOA1, DHRS3, EIF5B, HNRNPH1,
RACK1, ZFHX3, RPL36, DDX5, HLA-A, RPS25, VCL, NPAS2, KRT18, TRIM26, SDC4, SPATS2L, IFITM1, TFPI, S100A6, RPL36A, RPS11, CD63, PERP, NUCKS1, RNF213, PGK1, RPL32, EIF4A1, YWHAB

Set: 8-Hydroxyquinoline_HepG2/C3A
8-Hydroxyquinoline perturbation in HepG2/C3A cell line (Tahoe Therapeutics)
